Organism: Homo sapiens
Source: Enrichr library LINCS L1000 Chem Pert Consensus Sigs
Set type: genes differentially expressed after treatment with a drug or compound
Resource: https://maayanlab.cloud/sigcom-lincs/#/Download

Up-regulated or higher (248):
KCNJ2, ANXA3, HLX, SCUBE2, NIPSNAP2, GOLM1, SLC4A4, ATP8A1, ZNF467, DHRS3, EDN3, ITGB3, ANGPT2, MAGED1, EGFL6, RGS5, PNN, ADAM9, SCRN1, DMXL2, CD93, IQCK, KIT, ADD3, APOLD1,
OSBPL9, CHST15, CACNA2D2, RGS4, HIBCH, GPATCH2, NETO2, TKT, PARP2, CLIC5, MYH10, ZFPM2, CITED2, LRRC17, PLP1, COL1A2, AKT3, NVL, FRMD4B, ITGAM, MAGEH1, GALNT7, FOXE1, CTSL, SQLE,
ZSCAN18, GIMAP6, MDK, ADA2, SOX17, GPR183, MYOF, ADIPOQ, GNAS, DBN1, UCHL1, GBP1, GASK1B, EFHC1, UCP2, EIF1AY, FZD2, CPM, ALOX5AP, CLIC2, EFEMP1, ALOX5, ERLIN2, PPP1R16B, LRBA,
PLIN2, CDH6, COL3A1, ADGRF5, LARP7, LOXL2, LRP2, PTGER2, DNAJB4, RGS10, FOLR1, NREP, SAMSN1, TREM1, PRKAR2B, COL10A1, PDCD4, TACSTD2, PGD, HBB, ADGRL2, SLC2A5, PTX3, AREG, CIAPIN1,
PALMD, GALC, FCGBP, ARHGDIB, SERPINA1, HSDL2, CYTL1, BAMBI, COL5A2, ADGRL4, CALCRL, PLEK, LIMCH1, CTSZ, RPS4Y1, ARMCX2, DLC1, DEGS1, TARP, C3AR1, MME, GREM1, MUC16, TLR4, ID4,
ICAM1, CA12, P2RY13, TCIM, CCL4, NNMT, KCNJ16, CYTIP, ZNF185, FHL1, DCTD, LAMB1, ITGA4, UBE2C, CDH1, PTGER4, ID1, DTX4, CXCL14, DOK5, RPS6KA2, C5AR1, MAL, PFKFB3, G0S2,
IL27RA, MEIS2, S100A12, LTA4H, COL5A1, SCGB2A1, TNFRSF1B, PDE1A, HLA-DMB, LAMC1, TM4SF1, ABCC4, GYG1, XBP1, TEK, TLR1, SPARC, MARCKS, NOX4, LAMA4, KRT7, INAVA, LXN, TFDP1, CDC42,
PRKD1, SLPI, UFSP2, LPL, JCHAIN, TNS3, RAPGEF2, AHSP, APOBEC3A, SLC16A4, NQO1, ARHGAP6, CYBB, GPD1L, CDK4, MAOA, NRP1, CYP4B1, CRABP1, LTF, MXRA5, ACAT1, LAMP5, PLIN1, AKAP12,
UXS1, CD36, ACLY, RTN1, XPNPEP1, FMO1, SRGN, ALAS2, TSHR, CLDN8, NID2, GMFG, ESR1, NEBL, ID3, PPP1R13B, FCGR2A, DYRK3, DLK1, CENPU, MS4A4A, BCL2A1, FKBP5, GNG11, PEG10,
SCNN1A, MLF1, FTH1, KRT18, AOC1, ACSL1, SCD5, PRAME, RGS1, VCAN, MNDA, S100A9, CLEC2B, DLD, TRPS1, SFRP1, MPZL2, FABP4, MECOM, POSTN, PLA2G15, CSGALNACT1, CTSC

Down-regulated or lower (244):
A1CF, AADAC, ABCA2, ABHD2, ACAN, ACTB, ADO, ADORA2B, AKIRIN1, AKR1C1, AKR1C2, ALDH1A2, ANG, ANGPT1, ANKRD10, ANXA5, AQP3, ASNS, ATF4, AVPI1, BAALC, BAAT, BCL2L13, BIK, BTG1,
C1R, C1S, C5, CALML5, CAMK2N1, CAMKK2, CAPRIN2, CARMIL1, CCN5, CCND2, CD44, CD84, CDC25B, CDC42EP1, CEMIP, CGA, CHAC1, CHI3L2, CHN1, CLU, COMMD4, COMP, COXFA4L2, CRCT1, CST3,
CSTA, CTH, CXCL13, CYB5R2, CYP2C9, CYP3A4, DMPK, DNAJB1, DNAJB2, DSTN, DUSP5, E2F2, EEIG1, EFR3A, EIF1AX, EIF5, ELOVL4, ENO2, F5, FABP7, FASTKD5, FCMR, FERMT1, FEZ1, FGFBP1,
FGFR3, FST, FXYD6, GAL, GATA6, GDF15, GJB3, GMDS, GPX2, GRB7, HLA-C, HLA-F, HLA-G, HMBOX1, HMOX1, HNMT, HPR, HSD11B1, HSD17B2, IFI27, IFI44L, IFI6, IFIT1, IFITM1, IFRD1,
IGFBP6, IL17RB, IL1A, IL32, IL6R, IMP3, IPO13, ISG15, ISG20, ITGA6, ITGA7, ITGB4, ITIH2, JUNB, KRAS, KRT14, KRT19, KRT23, KRT34, LAD1, LCN2, LIMA1, LMO4, LPP, MAOB,
MAP7, MAT1A, MBNL2, MCOLN1, MED13, MKNK1, MLF2, MMP10, MOCOS, MRPS16, MX1, NDFIP1, NDRG1, NDRG2, NFKB2, NIP7, NKX3-1, NRN1, OAS3, OAZ1, PAPSS1, PCGF1, PCOLCE2, PCSK1, PERP,
PGAM1, PID1, PKM, PKP2, PLEK2, PLEKHA1, PLEKHF1, POPDC3, PPP1R15A, PRELP, PROM1, PSMD3, PTGES, PTHLH, PXDC1, QPCT, RAB11FIP2, RAD23A, RAMP1, RAP2A, RHOB, RHOD, RPA3, S100A14, S100A2,
S100P, SCAF4, SCRG1, SELENOP, SERPINA4, SERPINB2, SERPINB5, SERPINC1, SERPINE2, SERPINF1, SERPING1, SFN, SGPP1, SH3GLB2, SHISAL1, SHMT2, SIRAL2, SLC16A1, SLC27A2, SLC38A1, SLC39A14, SLC6A15, SMTN, SNRPB, SNX7,
SOS1, SOWAHC, SOX9, SPEN, SPINK1, SPINK2, SPRED2, SREK1IP1, SSNA1, ST6GAL1, STK26, STK38L, STX1A, SUPV3L1, SYNE2, SYNJ2, TENT5A, TF, TFR2, TGIF1, TM4SF4, TMEM259, TOX3, TPD52, TRAF5,
TRAPPC3, TRIB2, TRIB3, TRIM29, TSKU, TTR, TUBB2A, TXNL4B, UBA1, UBE3C, VKORC1, VPS72, WASL, WBP2, WIPI2, YBX3, ZKSCAN1, ZNF264, ZNF395

Gene set: SA-247654
